Organism: Homo sapiens
Source: Enrichr library LINCS L1000 Chem Pert
Set type: genes differentially expressed after treatment with a drug or compound
Resource: https://clue.io/

Up-regulated or higher (53):
- BHLHE40 (basic helix-loop-helix family member e40)
- ATF1 (activating transcription factor 1)
- CCND1 (cyclin D1)
- ASCL2 (achaete-scute family bHLH transcription factor 2)
- DEXI (Dexi homolog)
- GNL3L (G protein nucleolar 3 like)
- CCND2 (cyclin D2)
- GATD3 (glutamine amidotransferase class 1 domain containing 3)
- ATP1A1 (ATPase Na+/K+ transporting subunit alpha 1)
- CALU (calumenin)
- EI24 (EI24 autophagy associated transmembrane protein)
- SPATA6 (spermatogenesis associated 6)
- CPNE6 (copine 6)
- DPM2 (dolichyl-phosphate mannosyltransferase subunit 2, regulatory)
- TMEM97 (transmembrane protein 97)
- GOLGA2 (golgin A2)
- EHD1 (EH domain containing 1)
- IKZF1 (IKAROS family zinc finger 1)
- VAT1 (vesicle amine transport 1)
- DYNC1LI1 (dynein cytoplasmic 1 light intermediate chain 1)
- PNMA2 (PNMA family member 2)
- TAF1A (TATA-box binding protein associated factor, RNA polymerase I subunit A)
- LRRC14 (leucine rich repeat containing 14)
- BTRC (beta-transducin repeat containing E3 ubiquitin protein ligase)
- FZR1 (fizzy and cell division cycle 20 related 1)
- WWC2 (WW and C2 domain containing 2)
- PIK3CA (phosphatidylinositol-4,5-bisphosphate 3-kinase catalytic subunit alpha)
- IFNGR1 (interferon gamma receptor 1)
- HTR5A (5-hydroxytryptamine receptor 5A)
- PTK2B (protein tyrosine kinase 2 beta)
- GOLGB1 (golgin B1)
- HNRNPH3 (heterogeneous nuclear ribonucleoprotein H3)
- DDX4 (DEAD-box helicase 4)
- KIRREL1 (kirre like nephrin family adhesion molecule 1)
- ATP2B1 (ATPase plasma membrane Ca2+ transporting 1)
- GULP1 (GULP PTB domain containing engulfment adaptor 1)
- BAIAP2 (BAR/IMD domain containing adaptor protein 2)
- DIPK2B (divergent protein kinase domain 2B)
- HDAC6 (histone deacetylase 6)
- PRKCH (protein kinase C eta)
- WSB1 (WD repeat and SOCS box containing 1)
- LMO4 (LIM domain only 4)
- CFAP298 (cilia and flagella associated protein 298)
- CD40 (CD40 molecule)
- NOX4 (NADPH oxidase 4)
- ADRA1A (adrenoceptor alpha 1A)
- SMAD3 (SMAD family member 3)
- ITCH (itchy E3 ubiquitin protein ligase)
- GFAP (glial fibrillary acidic protein)
- IL16 (interleukin 16)
- CAPN6 (calpain 6)
- CLDN7 (claudin 7)
- UTP25 (UTP25 small subunit processome component)

Down-regulated or lower (107):
- PKLR (pyruvate kinase L/R)
- ACRV1 (acrosomal vesicle protein 1)
- STAT5B (signal transducer and activator of transcription 5B)
- NPEPL1 (aminopeptidase like 1)
- LINC00574 (long independently transcribed non-coding RNA 574)
- IFI44L (interferon induced protein 44 like)
- IKBKB (inhibitor of nuclear factor kappa B kinase subunit beta)
- NUP62 (nucleoporin 62)
- COL19A1 (collagen type XIX alpha 1 chain)
- COX7A2 (cytochrome c oxidase subunit 7A2)
- HSPB1 (heat shock protein family B (small) member 1)
- CPNE6 (copine 6)
- PIGB (phosphatidylinositol glycan anchor biosynthesis class B)
- PPP1R14B (protein phosphatase 1 regulatory inhibitor subunit 14B)
- CDC14B (cell division cycle 14B)
- DEGS1 (delta 4-desaturase, sphingolipid 1)
- ARHGAP25 (Rho GTPase activating protein 25)
- WIPI1 (WD repeat domain, phosphoinositide interacting 1)
- NUP133 (nucleoporin 133)
- CROCC (ciliary rootlet coiled-coil, rootletin)
- ACTB (actin beta)
- FTSJ1 (FtsJ RNA 2'-O-methyltransferase 1)
- CD84 (CD84 molecule)
- IPO7 (importin 7)
- CNOT8 (CCR4-NOT transcription complex subunit 8)
- DUSP3 (dual specificity phosphatase 3)
- HADHB (hydroxyacyl-CoA dehydrogenase trifunctional multienzyme complex subunit beta)
- CD86 (CD86 molecule)
- RPA1 (replication protein A1)
- CES3 (carboxylesterase 3)
- ZC2HC1C (zinc finger C2HC-type containing 1C)
- ADI1 (acireductone dioxygenase 1)
- TOP2A (DNA topoisomerase II alpha)
- RBM15B (RNA binding motif protein 15B)
- ZNF862 (zinc finger protein 862)
- AKT1 (AKT serine/threonine kinase 1)
- CTSE (cathepsin E)
- DNAJC22 (DnaJ heat shock protein family (Hsp40) member C22)
- CAPN10 (calpain 10)
- GRK3 (G protein-coupled receptor kinase 3)
- PLEKHH3 (pleckstrin homology, MyTH4 and FERM domain containing H3)
- EIF3M (eukaryotic translation initiation factor 3 subunit M)
- CST7 (cystatin F)
- CD7 (CD7 molecule)
- ODAD2 (outer dynein arm docking complex subunit 2)
- JAKMIP2 (janus kinase and microtubule interacting protein 2)
- COPZ1 (coat protein complex I subunit zeta 1)
- CHRNA4 (cholinergic receptor nicotinic alpha 4 subunit)
- MUC1 (mucin 1, cell surface associated)
- BTC (betacellulin)
- LHCGR (luteinizing hormone/choriogonadotropin receptor)
- CYTH1 (cytohesin 1)
- EEF1D (eukaryotic translation elongation factor 1 delta)
- PAGR1 (PAXIP1 associated glutamate rich protein 1)
- CCDC30 (coiled-coil domain containing 30)
- BCR (BCR activator of RhoGEF and GTPase)
- CORO1A (coronin 1A)
- CHD7 (chromodomain helicase DNA binding protein 7)
- ASRGL1 (asparaginase and isoaspartyl peptidase 1)
- TIMM17B (translocase of inner mitochondrial membrane 17B)
- CNOT3 (CCR4-NOT transcription complex subunit 3)
- MYC (MYC proto-oncogene, bHLH transcription factor)
- GGA1 (golgi associated, gamma adaptin ear containing, ARF binding protein 1)
- BRD4 (bromodomain containing 4)
- CDKL5 (cyclin dependent kinase like 5)
- DPYD (dihydropyrimidine dehydrogenase)
- IFNW1 (interferon omega 1)
- MYL9 (myosin light chain 9)
- NALF2 (NALCN channel auxiliary factor 2)
- RREB1 (ras responsive element binding protein 1)
- TALDO1 (transaldolase 1)
- BAD (BCL2 associated agonist of cell death)
- AKT3 (AKT serine/threonine kinase 3)
- ACADL (acyl-CoA dehydrogenase long chain)
- GRID2 (glutamate ionotropic receptor delta type subunit 2)
- ALDH7A1 (aldehyde dehydrogenase 7 family member A1)
- ALAS1 (5'-aminolevulinate synthase 1)
- AVEN (apoptosis and caspase activation inhibitor)
- GRN (granulin precursor)
- COLGALT2 (collagen beta(1-O)galactosyltransferase 2)
- DTX2 (deltex E3 ubiquitin ligase 2)
- GTSE1 (G2 and S-phase expressed 1)
- REEP4 (receptor accessory protein 4)
- OXCT1 (3-oxoacid CoA-transferase 1)
- CDKN2D (cyclin dependent kinase inhibitor 2D)
- LHX2 (LIM homeobox 2)
- MVB12B (multivesicular body subunit 12B)
- BCLAF1 (BCL2 associated transcription factor 1)
- ESS2 (ess-2 spliceosome associated protein)
- RECK (reversion inducing cysteine rich protein with kazal motifs)
- TRIM13 (tripartite motif containing 13)
- CCDC91 (coiled-coil domain containing 91)
- EGOT (eosinophil granule ontogeny transcript)
- CCL5 (C-C motif chemokine ligand 5)
- CHRNA6 (cholinergic receptor nicotinic alpha 6 subunit)
- EHMT1 (euchromatic histone lysine methyltransferase 1)
- CCKBR (cholecystokinin B receptor)
- BCAT2 (branched chain amino acid transaminase 2)
- COA1 (cytochrome c oxidase assembly factor 1)
- HLA-DRA (major histocompatibility complex, class II, DR alpha)
- C2CD2 (C2 calcium dependent domain containing 2)
- CEND1 (cell cycle exit and neuronal differentiation 1)
- SPINK2 (serine peptidase inhibitor Kazal type 2)
- COPZ2 (coat protein complex I subunit zeta 2)
- IL6ST (interleukin 6 cytokine family signal transducer)
- AP3D1 (adaptor related protein complex 3 subunit delta 1)
- PRR16 (proline rich 16)

Gene set: CPC012 ASC 24H-k784-3187-10.0
